BC-06-OP01_10uM
Homo sapiens, Harmonizome dataset NIBR DRUG-seq U2OS MoA Box Gene Expression Profiles

Dose=10uM, Ubo-Qic (Novartis, 14101198)

Link: https://pubchem.ncbi.nlm.nih.gov/compound/14101198
Set type: drug perturbation
Association: gene-drug perturbation associations by differential expression of gene following drug perturbation
Measurement: gene expression by RNA-seq

Increased expression (28):
THOC6, CRYAB, MYL2, NDUFA11, RPL18A, TNRC18, KISS1, RPP21, MFGE8, ID3, RPS15, TAGLN, C1orf198, PSMB3, FAU, GUK1, C12orf57, HDAC5, C19orf33, OBSL1, PCSK7, GSTP1, TMEM160, NDUFB10, ATP6V0B,
BLVRB, RPLP0, LGALS1

Decreased expression (50):
- PPT1 (palmitoyl-protein thioesterase 1)
- DHRS2 (dehydrogenase/reductase 2)
- MAGEA6 (MAGE family member A6)
- WDR4 (WDR4 tRNA N7-guanosine methyltransferase non-catalytic subunit)
- ATP1A4 (ATPase Na+/K+ transporting subunit alpha 4)
- PRELID3B (PRELI domain containing 3B)
- MRPL17 (mitochondrial ribosomal protein L17)
- BCL2L11 (BCL2 like 11)
- FRMD5 (FERM domain containing 5)
- YBX3 (Y-box binding protein 3)
- HNRNPA2B1 (heterogeneous nuclear ribonucleoprotein A2/B1)
- LMBR1L (limb development membrane protein 1 like)
- MAU2 (MAU2 sister chromatid cohesion factor)
- IRS1 (insulin receptor substrate 1)
- SUOX (sulfite oxidase)
- ENTPD4 (ectonucleoside triphosphate diphosphohydrolase 4)
- PSMC4 (proteasome 26S subunit, ATPase 4)
- ANO10 (anoctamin 10)
- CCNI (cyclin I)
- RCAN3 (regulator of calcineurin 3)
- XAGE1A (X antigen family member 1A)
- SYS1 (SYS1 golgi trafficking protein)
- NAA20 (N-alpha-acetyltransferase 20, NatB catalytic subunit)
- ZKSCAN5 (zinc finger with KRAB and SCAN domains 5)
- B2M (beta-2-microglobulin)
- HSPA1A (heat shock protein family A (Hsp70) member 1A)
- ZNF511 (zinc finger protein 511)
- ENDOV (endonuclease V)
- OGDH (oxoglutarate dehydrogenase)
- COPS7B (COP9 signalosome subunit 7B)
- SETD7 (SET domain containing 7, histone lysine methyltransferase)
- POLR1A (RNA polymerase I subunit A)
- NDUFC2 (NADH:ubiquinone oxidoreductase subunit C2)
- DNAJB1 (DnaJ heat shock protein family (Hsp40) member B1)
- ZNF263 (zinc finger protein 263)
- ADGRB2 (adhesion G protein-coupled receptor B2)
- MT1E (metallothionein 1E)
- PFKP (phosphofructokinase, platelet)
- SMC1A (structural maintenance of chromosomes 1A)
- LANCL1 (LanC like glutathione S-transferase 1)
- QRICH1 (glutamine rich 1)
- PCBP1 (poly(rC) binding protein 1)
- ALG1 (ALG1 chitobiosyldiphosphodolichol beta-mannosyltransferase)
- PGK1 (phosphoglycerate kinase 1)
- MCM3 (minichromosome maintenance complex component 3)
- RAB5IF (RAB5 interacting factor)
- RBM3 (RNA binding motif protein 3)
- INPP5E (inositol polyphosphate-5-phosphatase E)
- NDFIP2 (Nedd4 family interacting protein 2)
- GABARAP (GABA type A receptor-associated protein)
